Organism: Homo sapiens
Source: Enrichr library LINCS L1000 CRISPR KO Consensus Sigs
Set type: genes differentially expressed after knockdown, knockout, mutation or overexpression of the named gene
Resource: https://maayanlab.cloud/sigcom-lincs/#/Download

Up-regulated or higher (245):
ACP5, ADA2, ADAM22, ADO, AGR2, AHSP, ALAS2, ALCAM, ALDH1A3, ALDH3A1, ALDH5A1, ALDOC, ALOX5, AMACR, ANOS1, ANXA6, AOC1, AOX1, AQP3, ARHGAP6, BANK1, BHLHE41, BIRC5, BSCL2, C7,
CADPS2, CCL5, CCNB1, CCNF, CD302, CD3D, CD81, CD8A, CD96, CDC20, CDC42EP4, CDH1, CDH3, CDKN2C, CEACAM5, CLEC4A, CNN1, COCH, COL21A1, CREB3L1, CRYBG1, CSGALNACT1, CSPG5, CST7, CSTA,
CSTF2T, CTSW, CXCL12, CYP1B1, CYP39A1, CYP4F3, DCXR, DDX3Y, DEGS1, DIPK1A, DKK3, DPEP1, DPYSL3, DUT, EFEMP2, EIF1AY, EIF4E, ELF3, ENPP4, EPB42, FBP1, FCN1, FGR, FKBP10, FOXA1,
GALC, GALNT12, GALNT3, GALNT7, GANAB, GNAL, GNAQ, GPI, GPM6A, GPM6B, GPRASP1, GREB1, GREM1, GSTA4, GYPC, GZMK, HBB, HBD, HLA-DQA1, HS2ST1, HSD11B1, HSD17B6, ICMT, IGFBP2, IGFBP3,
IGLL1, IL2RG, IL7R, ITGA4, ITGA8, KANK2, KCNJ16, KCTD12, KDM5D, KLK2, KLK3, KLRK1, KRT13, LCK, LEFTY1, LIG1, LMNB1, LOXL1, LPAR6, LPXN, LSM5, LTA4H, LTB, LTF, LY86,
LYZ, MAGI2, MAL, MAOA, MAT2A, MEIS2, METRN, MME, MMP12, MMP7, MPDZ, MSLN, MSMB, MUC4, MYBL1, NEBL, NEFH, NELL2, NETO2, NFATC3, NKG7, NKX3-1, NLGN4X, NME4, NMU,
NR2F1, NR2F2, NRP1, NTS, NUCKS1, OLFM4, PACSIN3, PAN2, PARM1, PCCA, PCDH9, PCP4, PCYOX1L, PDE4D, PGD, PHLDA1, PLAC8, PLAT, PLGRKT, PLN, PRDX2, PRF1, PRKCA, PRKD1, PRPF4,
PRUNE2, PSIP1, PTPRD, RAD23B, RARRES1, RFNG, RGS1, RNF167, RPS4Y1, RPS6KA1, RPS6KA2, RRAGA, RTN1, RUBCNL, SALL1, SATB2, SCNN1A, SDC1, SELENBP1, SERPINA1, SERPINE2, SLC15A2, SLC22A4, SLC25A37, SLC2A4RG,
SLC39A8, SLC44A4, SLC47A1, SLC4A1, SLC4A4, SLC6A8, SLCO1B3, SNCA, SORD, SORL1, SPARC, SPOCK2, SRGN, SRPX, SSBP2, STON1, TACSTD2, TARP, TCF21, TCF7, TCN1, TFPI2, THAP10, TMEM100, TMEM158,
TMEM255A, TMEM35A, TMX4, TRIB2, TRMT5, TSPAN8, TSPYL5, TYROBP, UCHL1, VEGFA, VPREB1, WASHC4, WFDC1, WNT5A, WNT5B, XK, XPO7, XYLT1, ZBTB18, ZNF32

Down-regulated or lower (245):
ZC3H15, EFNA1, BSG, MFAP5, FABP4, PPP1R15A, NDFIP1, AACS, DLC1, RRAGC, POLD4, GPR88, FADD, VPS72, KRT17, LAMTOR3, MAP7, AKR1B10, KDELR3, OLFML2B, TPM4, DDIT3, CCNL1, PLIN1, HAL,
APOC3, ANKRD12, DNAJA3, DDX3X, PIEZO2, EREG, PIK3C2A, NEU1, PTGS2, ASPH, ELL2, PLAAT3, NFKBIA, ATP6V1C1, KRAS, TPD52, CALML5, PSMC2, KRT7, FTH1, GPX3, KLK5, WSB1, WTAP, CAV1,
STAT3, SLC26A3, EIF5, ZBTB35, DLX5, AKAP8, TNFSF10, EMX2, GTF2B, CD163, GADD45A, S100A7, CLEC2B, STXBP2, CDKN1A, MRPL18, KRT23, CD59, ACTN4, SLC38A1, SLC26A2, FAM110B, CHMP2B, TENT5A, CLEC3B,
MBNL2, KRT14, MYOF, STX7, CXCL14, F13A1, TM4SF1, SCGB2A1, CD55, CEBPB, PDP1, TPP2, MBP, ID1, SQSTM1, SWAP70, SCGB2A2, AIM2, OSBPL1A, MRPS30, CD34, SERPINB2, SGCE, ZNF91, SLC2A6,
S100A9, COL9A3, PELI1, MAPK6, MAN2A1, CGA, INPP4B, PUDP, RNFT1, SPINK1, PFN2, GAB2, PERP, LHFPL2, AKR1C1, ABCG1, TIPARP, CLU, RBP4, ITSN2, AMDHD2, CHIC2, SLPI, ACSL4, RRS1,
GRAMD2B, MYC, CXCL2, KMT5B, RC3H2, DHRS2, AKR1C3, ID3, ARHGAP12, BST2, F2RL1, NINJ2, CXCL10, PHACTR2, CCNG2, SELENOP, CD36, FGA, AREG, RNASE1, HSPH1, CTSA, MGLL, CDA, IL18,
IL6R, FASTKD1, TTR, NAMPT, HSPA1A, CADM1, FGG, LIMS1, WASL, TIMP3, JUNB, FST, SST, ARHGEF3, SULT1C2, PLK2, GPRC5B, FN1, FOLR1, VNN1, TULP4, BATF, DDX21, SLC39A14, CREB1,
EGR1, DAPK1, CHAC1, MYO6, LAPTM4B, CIDEC, PPFIA1, RTN2, TSC22D2, RNPS1, FNDC3B, ADIPOQ, BEX3, CAP2, TRAM1, ENPP1, NPC1, COL11A1, CLTB, ADA, HSPB8, SOD2, KLK7, FOSB, MEF2C,
LMNA, MET, CRYAB, HSPA6, VSIG4, PANK3, ISG15, PEG10, BTG3, GSN, RAB1A, BIK, NIT1, BEX4, NNMT, APOA1, PLAGL1, HSD17B2, IGF2BP3, TCEAL9, YTHDF1, EMP1, CRCT1, KLF6, ATF3,
PMAIP1, DDA1, HSPB1, EFHD1, TNNT1, STC2, TLR4, AKR1C2, IFI27, APOB, ARHGAP17, BRD4, ITPR3, DNAJC2, CITED2, HMOX1, GLS, RHOD, DOCK9, SGK1

Gene list: EPCAM
